Gene set: CPC006 HCC515 6H-dg-041-40.0
Species: Homo sapiens
Database: Enrichr library LINCS L1000 Chem Pert
Set type: genes differentially expressed after treatment with a drug or compound
Resource: https://clue.io/

Up-regulated or higher (42):
ADCY2, ADH5, ADM, ANP32A, AP2S1, APOE, ARID5B, ASMT, ASRGL1, ATXN10, C2CD5, C5, CBLL1, CCL25, CDC40, CDHR1, CERS4, CPA4, DBH, DCAF10, DYNC2LI1, ERLIN1, FGA, GPR22, GRID2,
HEMK1, HOMER2, HSD17B11, JPT2, JUN, KCND3, LEPR, LHCGR, MNAT1, NFIB, NPRL3, RBM15B, SH3BP5, SLC27A3, TLE6, TRIM13, UBQLN2

Down-regulated or lower (32):
HLA-DMA, EP300, APOE, CLN3, WWC2, HUS1, ETF1, IL21R, ELOB, DPY19L2P2, FAH, TNFRSF11A, RFC5, BAD, ADCK2, SYNRG, IL17RC, ERBB3, IPO7, TP53BP1, OR10J1, MELK, EED, BMAL1, VIPAS39,
LINC01565, HLTF, ATP8B2, DNAH6, AGPAT2, ANKRD12, CD81
